Organism: Homo sapiens
Source: Harmonizome dataset CMAP Signatures of Differentially Expressed Genes for Small Molecules
Set type: small molecule perturbation
Association: gene-small molecule associations by differential expression of gene following small molecule perturbation
Measurement: gene expression by microarray

Increased expression (100):
ANK1 APOM RHOBTB2 HLA-DOA CIZ1 TRGV5 GABRA2 ROBO3 GARNL3 GCNT4 FAM149A RND1 FGF3 OXCT2 SATB2 SV2B GNAT2 PDHA2 RBFOX1 SLITRK5 KRT31 CALB2 TMEM8B S100A9 KRT17
SEMA6A ITGB4 TSSK2 VEZT ZNF236 TMX4 GPER1 HOXC5 IRAK3 ADAP1 CARD14 YIF1B IBSP BMP15 RGS12 TFEB IFNW1 CASP2 CLCN7 NPC1 H2BC17 CCPG1 SOX5 APOA1 RERE
ZNF407 CYP7B1 LDLR LY6G6C SP100 EFNA3 XYLB CHM ASCL1 PTPN22 TNS2 CHRNB3 FAM149B1 ICOSLG CNGB1 UTS2 MORN1 NF2 CEACAM5 DSC3 IGHG1 ANGPT4 MTMR8 NOX3 HDAC7
NCKIPSD SBNO1 SIX2 CHST2 ONECUT1 CPQ SPOCK3 GATM ATP1A3 PRB1 CSF2RB WSCD1 AAK1 CUL4B UTP14A SEMA6D S100A2 FEZ1 FCAR DBT CYP2A6 MYOF PCDHB17P SAMD9 GLS

Decreased expression (98):
- ANKEF1 (ankyrin repeat and EF-hand domain containing 1)
- ANKRD40 (ankyrin repeat domain 40)
- ARHGEF10L (Rho guanine nucleotide exchange factor 10 like)
- ARHGEF17 (Rho guanine nucleotide exchange factor 17)
- ARMC6 (armadillo repeat containing 6)
- ARRB2 (arrestin beta 2)
- ASH1L (ASH1 like histone lysine methyltransferase)
- ATG16L1 (autophagy related 16 like 1)
- BAG4 (BAG cochaperone 4)
- BAHCC1 (BAH domain and coiled-coil containing 1)
- BAHD1 (bromo adjacent homology domain containing 1)
- BBC3 (BCL2 binding component 3)
- BMERB1 (bMERB domain containing 1)
- BTBD2 (BTB domain containing 2)
- C14orf93 (chromosome 14 open reading frame 93)
- C1orf105 (chromosome 1 open reading frame 105)
- C1orf159 (chromosome 1 open reading frame 159)
- CACNA1H (calcium voltage-gated channel subunit alpha1 H)
- CBX8 (chromobox 8)
- CD82 (CD82 molecule)
- CEP85 (centrosomal protein 85)
- CGA (glycoprotein hormones, alpha polypeptide)
- CLIC3 (CLIC family member 3)
- CLUHP3 (CLUH pseudogene 3)
- CRLF1 (cytokine receptor like factor 1)
- CUEDC1 (CUE domain containing 1)
- DBNDD1 (dysbindin domain containing 1)
- DEAF1 (DEAF1 transcription factor)
- DNAL4 (dynein axonemal light chain 4)
- DNMBP (dynamin binding protein)
- EMD (emerin)
- EPPK1 (epiplakin 1)
- FAM86C1P (family with sequence similarity 86 member C1, pseudogene)
- FBRS (fibrosin)
- FBXO31 (F-box protein 31)
- FOXN2 (forkhead box N2)
- GNG4 (G protein subunit gamma 4)
- GPR19 (G protein-coupled receptor 19)
- H2AC16 (H2A clustered histone 16)
- HS1BP3 (HCLS1 binding protein 3)
- HYI (hydroxypyruvate isomerase (putative))
- IL4R (interleukin 4 receptor)
- KCTD7 (potassium channel tetramerization domain containing 7)
- KIFC1 (kinesin family member C1)
- KLHL25 (kelch like family member 25)
- LARP6 (La ribonucleoprotein 6, translational regulator)
- LHX1 (LIM homeobox 1)
- LIN7A (lin-7 cell polarity scaffold A)
- LINC00339 (long independently transcribed non-coding RNA 339)
- LRRC61 (leucine rich repeat containing 61)
- MAGEF1 (MAGE family member F1)
- MAP3K8 (mitogen-activated protein kinase kinase kinase 8)
- MED15 (mediator complex subunit 15)
- MEFV (MEFV innate immunity regulator, pyrin)
- MOCS3 (molybdenum cofactor synthesis 3)
- MOGS (mannosyl-oligosaccharide glucosidase)
- MT1F (metallothionein 1F)
- MTERF4 (mitochondrial transcription termination factor 4)
- MUL1 (mitochondrial E3 ubiquitin protein ligase 1)
- NES (nestin)
- NOCT (nocturnin)
- NPM3 (nucleophosmin/nucleoplasmin 3)
- NTHL1 (nth like DNA glycosylase 1)
- OPA3 (outer mitochondrial membrane lipid metabolism regulator OPA3)
- OR7E47P (olfactory receptor family 7 subfamily E member 47 pseudogene)
- PADI1 (peptidyl arginine deiminase 1)
- PLEKHM2 (pleckstrin homology and RUN domain containing M2)
- PLXNA3 (plexin A3)
- POM121 (POM121 transmembrane nucleoporin)
- POPDC3 (popeye domain cAMP effector 3)
- PRSS22 (serine protease 22)
- RAB3A (RAB3A, member RAS oncogene family)
- REEP4 (receptor accessory protein 4)
- RPAP1 (RNA polymerase II associated protein 1)
- RPH3AL (rabphilin 3A like (without C2 domains))
- SCRN3 (secernin 3)
- SERGEF (secretion regulating guanine nucleotide exchange factor)
- SGCG (sarcoglycan gamma)
- SLC27A6 (solute carrier family 27 member 6)
- STAP2 (signal transducing adaptor family member 2)
- SULT4A1 (sulfotransferase family 4A member 1)
- SYCP2 (synaptonemal complex protein 2)
- TFF3 (trefoil factor 3)
- TGFB1I1 (transforming growth factor beta 1 induced transcript 1)
- THRAP3 (thyroid hormone receptor associated protein 3)
- TMEM51 (transmembrane protein 51)
- TNKS2 (tankyrase 2)
- TOM1 (target of myb1 membrane trafficking protein)
- TRAPPC14 (trafficking protein particle complex subunit 14)
- TRIM66 (tripartite motif containing 66)
- TRMU (tRNA mitochondrial 2-thiouridylase)
- TSSC4 (tumor suppressing subtransferable candidate 4)
- TUBA3C (tubulin alpha 3c)
- ZNF10 (zinc finger protein 10)
- ZNF350 (zinc finger protein 350)
- ZNF606 (zinc finger protein 606)
- ZNF747 (zinc finger protein 747)
- ZNF787 (zinc finger protein 787)

Gene list: natamycin-3548
